Organism: Homo sapiens
Source: Enrichr library LINCS L1000 Chem Pert
Set type: genes differentially expressed after treatment with a drug or compound
Resource: https://clue.io/

Up-regulated or higher (40):
AASS, ADH5, ANO10, AP3D1, APC2, APEH, APOE, APOOL, BAZ1B, BIRC2, BTF3P11, C19orf53, CCDC144A, CD84, CDC42EP1, CEP76, CEP97, CPD, CRY2, DIAPH2-AS1, DICER1, DNAH3, EIF3M, ERGIC3, FLJ42627,
GBE1, GRN, GTF2H3, HEMK1, HSPH1, IGHM, NKAPD1, NOLC1, NOSIP, NOTCH1, NPHP4, PLCE1, PTK2B, TLCD3A, UTP25

Down-regulated or lower (18):
ADRB3, ATF1, ATP2B1, CACNA1I, DAXX, DLEC1, FAM149B1, GFPT2, HNRNPH3, HOXA10, HPCAL4, HSPA13, IGFBP1, NPR2, NSDHL, PHKB, PPP2R5D, ZSCAN12

Set: CPC006 PC3 6H-arp 101-10.0
